Trametinib (DMSO_A549
Homo sapiens, Harmonizome dataset Tahoe Therapeutics Tahoe 100M Perturbation Atlas

Trametinib (DMSO perturbation in A549 cell line (Tahoe Therapeutics)

Set type: drug perturbation
Association: gene-drug perturbation associations by differential expression of gene following drug perturbation
Measurement: gene expression by RNA-seq

Increased expression (100):
- AKR1C2 (aldo-keto reductase family 1 member C2)
- SPTBN1 (spectrin beta, non-erythrocytic 1)
- PTPRJ (protein tyrosine phosphatase receptor type J)
- CA12 (carbonic anhydrase 12)
- PABPC1 (poly(A) binding protein cytoplasmic 1)
- SERPINE1 (serpin family E member 1)
- TXNRD1 (thioredoxin reductase 1)
- RNF213 (ring finger protein 213)
- MDM2 (MDM2 proto-oncogene)
- GBE1 (1,4-alpha-glucan branching enzyme 1)
- SOD2 (superoxide dismutase 2)
- TOP2A (DNA topoisomerase II alpha)
- PLOD2 (procollagen-lysine,2-oxoglutarate 5-dioxygenase 2)
- IGFBP3 (insulin like growth factor binding protein 3)
- TGFBI (transforming growth factor beta induced)
- TNS3 (tensin 3)
- ENO1 (enolase 1)
- AOPEP (aminopeptidase O (putative))
- EXT1 (exostosin glycosyltransferase 1)
- ROBO1 (roundabout guidance receptor 1)
- CMIP (c-Maf inducing protein)
- FTH1 (ferritin heavy chain 1)
- GNPDA1 (glucosamine-6-phosphate deaminase 1)
- NR3C1 (nuclear receptor subfamily 3 group C member 1)
- ANXA4 (annexin A4)
- KYNU (kynureninase)
- MYOF (myoferlin)
- ERO1A (endoplasmic reticulum oxidoreductase 1 alpha)
- ALDH1A1 (aldehyde dehydrogenase 1 family member A1)
- LDHA (lactate dehydrogenase A)
- PDE4D (phosphodiesterase 4D)
- EEF2 (eukaryotic translation elongation factor 2)
- DAPK1 (death associated protein kinase 1)
- TBC1D5 (TBC1 domain family member 5)
- EIF2AK2 (eukaryotic translation initiation factor 2 alpha kinase 2)
- DST (dystonin)
- STAT1 (signal transducer and activator of transcription 1)
- PCBP2 (poly(rC) binding protein 2)
- MYO1B (myosin IB)
- HNRNPA1 (heterogeneous nuclear ribonucleoprotein A1)
- HSP90AB1 (heat shock protein 90 alpha family class B member 1)
- TNIP1 (TNFAIP3 interacting protein 1)
- CRIM1 (cysteine rich transmembrane BMP regulator 1)
- ANXA1 (annexin A1)
- TRIO (trio Rho guanine nucleotide exchange factor)
- P4HA1 (prolyl 4-hydroxylase subunit alpha 1)
- TNFAIP2 (TNF alpha induced protein 2)
- STOM (stomatin)
- AKAP12 (A-kinase anchoring protein 12)
- PGK1 (phosphoglycerate kinase 1)
- LIMCH1 (LIM and calponin homology domains 1)
- FAM13A (family with sequence similarity 13 member A)
- ADAR (adenosine deaminase RNA specific)
- ADAM9 (ADAM metallopeptidase domain 9)
- CP (ceruloplasmin)
- IGFBP4 (insulin like growth factor binding protein 4)
- BABAM2 (BRISC and BRCA1 A complex member 2)
- AUTS2 (activator of transcription and developmental regulator AUTS2)
- RAD51B (RAD51 paralog B)
- PTGR1 (prostaglandin reductase 1)
- AKR1B1 (aldo-keto reductase family 1 member B)
- RPS19 (ribosomal protein S19)
- MYH9 (myosin heavy chain 9)
- ZNF292 (zinc finger protein 292)
- CFB (complement factor B)
- GPC6 (glypican 6)
- ADM (adrenomedullin)
- PCSK5 (proprotein convertase subtilisin/kexin type 5)
- DDIT4 (DNA damage inducible transcript 4)
- PTBP3 (polypyrimidine tract binding protein 3)
- CSGALNACT1 (chondroitin sulfate N-acetylgalactosaminyltransferase 1)
- BNIP3L (BCL2 interacting protein 3 like)
- MTUS1 (microtubule associated scaffold protein 1)
- NRP1 (neuropilin 1)
- PTPRM (protein tyrosine phosphatase receptor type M)
- B2M (beta-2-microglobulin)
- GALNT2 (polypeptide N-acetylgalactosaminyltransferase 2)
- MYO10 (myosin X)
- CANX (calnexin)
- AKR1C3 (aldo-keto reductase family 1 member C3)
- HSP90B1 (heat shock protein 90 beta family member 1)
- LRRFIP2 (LRR binding FLII interacting protein 2)
- ZBTB20 (zinc finger and BTB domain containing 20)
- HECTD1 (HECT domain E3 ubiquitin protein ligase 1)
- COL5A2 (collagen type V alpha 2 chain)
- BIRC3 (baculoviral IAP repeat containing 3)
- NR5A2 (nuclear receptor subfamily 5 group A member 2)
- CDK19 (cyclin dependent kinase 19)
- TTC28 (tetratricopeptide repeat domain 28)
- GPRIN3 (GPRIN family member 3)
- LMNA (lamin A/C)
- KMT2C (lysine methyltransferase 2C)
- UBR5 (ubiquitin protein ligase E3 component n-recognin 5)
- PLS3 (plastin 3)
- RPS6 (ribosomal protein S6)
- NFIB (nuclear factor I B)
- MLLT3 (MLLT3 super elongation complex subunit)
- LPP (LIM domain containing preferred translocation partner in lipoma)
- ANLN (anillin, actin binding protein)
- ABCC4 (ATP binding cassette subfamily C member 4 (PEL blood group))

Decreased expression (100):
THSD4, EFNA5, ARHGAP26, PITPNC1, STC1, ITGA2, GRB10, TMSB10, CD55, MAML3, PDE10A, DCBLD2, ITGB5, MCL1, CEMIP, FMNL2, TFPI, ITGB1, ANXA2, TBC1D8, PTPN12, SMURF2, FLNB, VCL, TM4SF1,
DGKD, NPC1, RIN2, MCTP1, KDM7A, ATG7, SEMA4B, SIPA1L3, PTGS2, BMAL2, SLC38A2, SH3KBP1, FNDC3B, BTG1, NPAS2, EPAS1, GPCPD1, TOP1, EGR1, CD44, RICTOR, PHLDB2, OSMR, BMERB1, CCDC88A,
ELL2, ARIH1, RPS24, FAM107B, PRAG1, EREG, HMGA2, RPL4, GPRC5A, RTN4, NAV2, LAMC2, NRIP1, ARHGAP5, KIRREL3, JMJD1C, RPLP1, ZC3H12C, KANK1, PHLDA1, AGO2, CEP95, RRBP1, NCOA7, GRAMD1B,
SPRED2, MICAL2, MT2A, SSH1, PAQR5, DOCK4, HIPK2, TANC2, VEZT, EGFR, LRRFIP1, YWHAZ, EFL1, CYP24A1, SRGAP1, RAB7A, BZW1, APP, CDCP1, DDX5, SLC38A1, PPFIBP1, ITGA3, RAP1B, RABGEF1
